# AZD-8055_HT-29

Organism: Homo sapiens
Source: Harmonizome dataset Tahoe Therapeutics Tahoe 100M Perturbation Atlas
Set type: drug perturbation
Association: gene-drug perturbation associations by differential expression of gene following drug perturbation
Measurement: gene expression by RNA-seq

AZD-8055 perturbation in HT-29 cell line (Tahoe Therapeutics)

Increased expression (100):
- LMO7 (LIM domain 7)
- SERPINA1 (serpin family A member 1)
- SMAD3 (SMAD family member 3)
- IGF2BP2 (insulin like growth factor 2 mRNA binding protein 2)
- EMP1 (epithelial membrane protein 1)
- EXT1 (exostosin glycosyltransferase 1)
- ST3GAL1 (ST3 beta-galactoside alpha-2,3-sialyltransferase 1)
- FAT1 (FAT atypical cadherin 1)
- MBNL2 (muscleblind like splicing regulator 2)
- PITPNC1 (phosphatidylinositol transfer protein cytoplasmic 1)
- NDRG1 (N-myc downstream regulated 1)
- EXPH5 (exophilin 5)
- AFF1 (ALF transcription elongation factor 1)
- KRT18 (keratin 18)
- FOSB (FosB proto-oncogene, AP-1 transcription factor subunit)
- FNDC3B (fibronectin type III domain containing 3B)
- ABTB2 (ankyrin repeat and BTB domain containing 2)
- MYADM (myeloid associated differentiation marker)
- RFX2 (regulatory factor X2)
- SGMS2 (sphingomyelin synthase 2)
- TMEM65 (transmembrane protein 65)
- PDZD8 (PDZ domain containing 8)
- PELI1 (pellino E3 ubiquitin protein ligase 1)
- ATXN1 (ataxin 1)
- ESYT2 (extended synaptotagmin 2)
- ZSWIM6 (zinc finger SWIM-type containing 6)
- DCBLD2 (discoidin, CUB and LCCL domain containing 2)
- DNAJC3 (DnaJ heat shock protein family (Hsp40) member C3)
- HIVEP2 (HIVEP zinc finger 2)
- UTRN (utrophin)
- ATP2B1 (ATPase plasma membrane Ca2+ transporting 1)
- SEPTIN9 (septin 9)
- NTN4 (netrin 4)
- EEPD1 (endonuclease/exonuclease/phosphatase family domain containing 1)
- GOLGB1 (golgin B1)
- AKAP13 (A-kinase anchoring protein 13)
- SIK3 (SIK family kinase 3)
- KRT20 (keratin 20)
- NCEH1 (neutral cholesterol ester hydrolase 1)
- SPTBN1 (spectrin beta, non-erythrocytic 1)
- CYSTM1 (cysteine rich transmembrane module containing 1)
- FOXO1 (forkhead box O1)
- MARCHF3 (membrane associated ring-CH-type finger 3)
- ASPH (aspartate beta-hydroxylase)
- RPS2 (ribosomal protein S2)
- PDE10A (phosphodiesterase 10A)
- RASEF (RAS and EF-hand domain containing)
- ITGA1 (integrin subunit alpha 1)
- ERRFI1 (ERBB receptor feedback inhibitor 1)
- SLTM (SAFB like transcription modulator)
- EEF1A1 (eukaryotic translation elongation factor 1 alpha 1)
- HSP90B1 (heat shock protein 90 beta family member 1)
- TLE4 (TLE family member 4, transcriptional corepressor)
- ARHGAP42 (Rho GTPase activating protein 42)
- HSPA8 (heat shock protein family A (Hsp70) member 8)
- CCSER1 (coiled-coil serine rich protein 1)
- FRY (FRY microtubule binding protein)
- RC3H1 (ring finger and CCCH-type domains 1)
- FBXO32 (F-box protein 32)
- LAMA4 (laminin subunit alpha 4)
- RPL21 (ribosomal protein L21)
- DST (dystonin)
- MYO1E (myosin IE)
- JMJD1C (jumonji domain containing 1C)
- EZR (ezrin)
- ACSL5 (acyl-CoA synthetase long chain family member 5)
- EIF3H (eukaryotic translation initiation factor 3 subunit H)
- MAN1A1 (mannosidase alpha class 1A member 1)
- NTSR1 (neurotensin receptor 1)
- ERO1A (endoplasmic reticulum oxidoreductase 1 alpha)
- PTPN12 (protein tyrosine phosphatase non-receptor type 12)
- ANTXR2 (ANTXR cell adhesion molecule 2)
- ATXN7L1 (ataxin 7 like 1)
- ACVR1 (activin A receptor type 1)
- RFX3 (regulatory factor X3)
- CA12 (carbonic anhydrase 12)
- SPDYA (speedy/RINGO cell cycle regulator family member A)
- PABPC1 (poly(A) binding protein cytoplasmic 1)
- ABHD2 (abhydrolase domain containing 2, acylglycerol lipase)
- PPP1R15A (protein phosphatase 1 regulatory subunit 15A)
- ITPRID2 (ITPR interacting domain containing 2)
- TXNRD1 (thioredoxin reductase 1)
- PLK2 (polo like kinase 2)
- TMOD3 (tropomodulin 3)
- ARHGEF12 (Rho guanine nucleotide exchange factor 12)
- HM13 (histocompatibility minor 13)
- NAB1 (NGFI-A binding protein 1)
- HMGA1 (high mobility group AT-hook 1)
- PDIA4 (protein disulfide isomerase family A member 4)
- ARHGAP21 (Rho GTPase activating protein 21)
- RAB22A (RAB22A, member RAS oncogene family)
- ARHGAP12 (Rho GTPase activating protein 12)
- CAB39 (calcium binding protein 39)
- ITGA2 (integrin subunit alpha 2)
- ARAP2 (ArfGAP with RhoGAP domain, ankyrin repeat and PH domain 2)
- SEMA4A (semaphorin 4A)
- AGO2 (argonaute RISC catalytic component 2)
- CCNYL1 (cyclin Y like 1)
- YAP1 (Yes1 associated transcriptional regulator)
- PPP1CB (protein phosphatase 1 catalytic subunit beta)

Decreased expression (100):
PTMA, SLC45A4, MYH14, EGR1, VCL, PRELID2, NAALADL2, ACTN4, FTL, SLC12A2, SCD, GCNT3, ANXA2, JUN, ZBTB20, MKI67, PLAUR, RNF213, GAPDH, PAPSS2, TPT1, AHNAK, LOC102724023, TOP2A, PGK1,
ATP1B1, NEDD4L, STK24, SNTB1, ACACA, ATAD2, FOXO3, MECOM, S100A10, ACTG1, TNFRSF10B, NF1, ITPKC, ETV6, GARS1, WASF2, BCAS1, SEMA4B, GNAS, INTS6, CENPF, ACSL3, SOX4, RPL35A, ELF3,
GNGT1, CD2AP, NECTIN2, HMGCS1, GNPDA1, PDE4D, RPL37A, ADIPOR2, SDC4, TPM4, JUP, ASNS, TRPS1, HNRNPA2B1, ARL6IP1, RAD21, RTN3, DIAPH3, AGAP1, LGALS4, TUFT1, DGKH, PTPRF, TAF15, SMC4,
LPP, B4GALNT3, BPTF, KRT19, CAMK2D, RPLP1, TNS3, NPC1, NPSR1, ANXA3, NT5C2, ANXA4, LIPH, PLEKHA5, NIBAN2, SERINC5, ANKRD10, RBM47, NUCKS1, FARP1, CREB3L1, INSIG1, CD55, HKDC1, DDIT3
